BRD-A39996500_radicicol_LNCAP_3_h_1.11_um
Homo sapiens, Harmonizome dataset LINCS L1000 CMAP Signatures of Differentially Expressed Genes for Small Molecules

Set type: small molecule perturbation
Association: gene-small molecule associations by differential expression of gene following small molecule perturbation
Measurement: gene expression by L1000 assay

Increased expression (42):
1060P11.3, ACBD3, ALOX5AP, BAG3, BRINP3, BTG2, C3orf52, CCR2, CD163, CD55, CKAP4, CREB3L2, CTSZ, DNAJB1, DNAJB4, DNAJB9, FLRT3, FOXF1, GATA3, HERPUD1, HMOX1, HSPA1A, HSPA5, HSPA6, HSPH1,
JMJD6, KCTD12, KRT19, KRT7, MAP7, ME1, OAT, PERP, PLA2G2A, PPP1R15A, RAD9A, RNASE4, SCRG1, SLC2A3, SLC39A8, SRGN, TENT5C

Decreased expression (31):
- ALCAM (activated leukocyte cell adhesion molecule)
- BEX3 (brain expressed X-linked 3)
- CDK4 (cyclin dependent kinase 4)
- CTSH (cathepsin H)
- DEPTOR (DEP domain containing MTOR interacting protein)
- DLK1 (delta like non-canonical Notch ligand 1)
- ELOVL5 (ELOVL fatty acid elongase 5)
- FADS1 (fatty acid desaturase 1)
- FSTL1 (follistatin like 1)
- GABRP (gamma-aminobutyric acid type A receptor subunit pi)
- GANAB (glucosidase II alpha subunit)
- GUCY1A1 (guanylate cyclase 1 soluble subunit alpha 1)
- HACD3 (3-hydroxyacyl-CoA dehydratase 3)
- HES1 (hes family bHLH transcription factor 1)
- LAMP1 (lysosome associated membrane protein 1)
- MARCKSL1 (MARCKS like 1)
- MYBPC1 (myosin binding protein C1)
- NDN (necdin, MAGE family member)
- NPY1R (neuropeptide Y receptor Y1)
- NTS (neurotensin)
- PLAGL1 (PLAG1 like zinc finger 1)
- PRPF19 (pre-mRNA processing factor 19)
- PUF60 (poly(U) binding splicing factor 60)
- RBP1 (retinol binding protein 1)
- RPS4Y1 (ribosomal protein S4 Y-linked 1)
- SELENOP (selenoprotein P)
- SERPINB9 (serpin family B member 9)
- SLC16A1 (solute carrier family 16 member 1)
- TFF3 (trefoil factor 3)
- UCHL1 (ubiquitin C-terminal hydrolase L1)
- VCAN (versican)
